Organism: Mus musculus
Source: Enrichr library HDSigDB Mouse 2021
Set type: gene signatures collected for Huntington's disease research
Resource: https://www.hdinhd.org/

Genes (1173):
A2m, Abca1, Ablim1, Acacb, Acadvl, Ackr3, Acox1, Acsl1, Acsl5, Actl6a, Adam9, Adamts1, Adamtsl3, Adarb2, Adcy2, Adcy8, Add3, Adgra3, Adgrf5, Adgrg1, Adgrl4, Adipor2, Adm, Adora3, Aebp1,
Aff1, Agbl2, Ago3, Agt, Ahcyl1, Ahnak, Ahnak2, Aif1, Ak1, Ak2, Akap10, Aldh1a7, Aldh1l1, Aldh6a1, Aldh7a1, Alox5, Alox5ap, Angpt1, Angpt2, Angptl4, Ankhd1, Anp32b, Antkmt, Anxa1, Anxa2,
Anxa3, Anxa4, Anxa5, Aopep, Aplnr, Apold1, Aqp1, Aqp4, Arhgap26, Arhgap29, Arhgap45, Arhgap5, Arhgdib, Arhgef10, Arhgef40, Arhgef6, Arid5b, Arl4c, Armcx6, Arpc1b, Ascl1, Asxl2, Atad2b, Atf3, Atf4,
Atf6, Atp1a2, Atp2b4, Atraid, Axl, Azgp1, B2m, Bace2, Bach1, Bag3, Baiap3, Bambi, Banp, Bard1, Baz1a, Baz2b, Bbox1, Bbx, Bcl2, Bcl3, Bcl6, Bdh2, Bgn, Bhlhe40, Bhlhe41,
Bicd1, Bicd2, Bin1, Birc2, Blnk, Bmi1, Bptf, Brd2, Brd8, Bst2, Btaf1, Btg1, Btg2, Bub3, C1qa, C1qb, C3, C4b, C5ar1, Cab39l, Calcoco2, Cald1, Calml4, Camk2g, Capg,
Capn2, Capza1, Casc3, Casp1, Casp7, Cast, Cat, Cav1, Cav2, Cavin1, Cbfb, Cblb, Ccdc81, Ccl2, Ccn1, Ccn2, Ccnl1, Ccp110, Ccr1, Cd14, Cd163, Cd164, Cd36, Cd44, Cd53,
Cd55, Cd63, Cd74, Cd86, Cd93, Cdc14b, Cdc42ep4, Cdc42se1, Cdh19, Cdk19, Cdk2ap1rt, Cdk2ap2, Cdkn1a, Cdkn1c, Cebpb, Cebpd, Cebpg, Cebpz, Cep350, Cep63, Cetn2, Cetn3, Cfap298, Cfap44, Cfap45,
Cfb, Cfhr1, Cfhr4, Ch25h, Chd1, Chd7, Chic2, Chka, Chordc1, Chst3, Chsy1, Cib1, Ckap4, Cklf, Cldn5, Clic1, Clic4, Clk1, Clmn, Clu, Cmtm6, Cnih4, Cnn3, Cnot2, Cobll1,
Col18a1, Col4a5, Col4a6, Col6a1, Col6a2, Cotl1, Cox20, Cp, Cpne3, Cpsf6, Crb1, Creb3l2, Crip1, Crlf1, Cryab, Csf1r, Csgalnact1, Csrp1, Csrp2, Ctbp2, Ctbs, Ctdsp2, Ctnnd1, Ctsb, Ctsc,
Ctsh, Cul3, Cxcl12, Cxcl3, Cxcr4, Cyba, Cyfip1, Cyp1b1, Cyp27a1, Daam1, Daam2, Dad1, Dag1, Dazap2, Dbi, Dcn, Ddah2, Ddit4, Ddr1, Ddr2, Ddx17, Ddx23, Ddx39a, Ddx3x, Ddx3y,
Ddx5, Dek, Dennd3, Depp1, Deptor, Dera, Dhrs3, Dhx40, Dicer1, Dlec1, Dlg5, Dmd, Dnaaf1, Dnaaf5, Dnai4, Dnajb1, Dnajb6, Dnajc15, Dnali1, Dock9, Dpm3, Dpy19l4, Dpyd, Dpysl3, Drc3,
Dse, Dtna, Dusp1, Dync2h1, Eapp, Echdc2, Eci1, Ecm2, Eed, Eef1d, Efemp1, Efhc1, Efhc2, Efhd1, Efna1, Egfr, Ehbp1, Eif3a, Eif4ebp3, Eif5b, Elavl1, Elf1, Elk3, Emp1, Emp2,
Emp3, Emx2, Enah, Eps8, Erbb2, Erbin, Erlin2, Esd, Esyt1, Ets2, Exosc10, Exosc8, Exph5, Ezr, F5, Fabp5, Fads1, Fam107a, Fam111a, Fam13a, Fam50a, Fcer1g, Fcf1, Fcgr2b, Fcgrt,
Fchsd2, Fdft1, Fermt2, Fgf1, Fgf2, Fgfr1, Fgfr2, Fgfr3, Fkbp5, Fmr1, Fn1, Fnbp1, Fndc3b, Fos, Foxj1, Foxn3, Foxo3, Fpr1, Fryl, Fstl1, Ftsj3, Fubp1, Fubp3, Fxr1, Fxyd1,
Fyn, Fzd5, Fzd6, Fzd8, G0s2, G3bp1, Gadd45b, Gadd45g, Galc, Galnt3, Garem1, Garre1, Gatm, Gbp2b, Gdf10, Gem, Gfap, Gfpt2, Gja1, Glyr1, Gmnn, Gmpr, Gnai3, Gng11, Gng12,
Gng5, Gns, Golga7, Golim4, Golm1, Gpc4, Gpkow, Gpx1, Gramd1c, Gsap, Gsn, Gstk1, Gstp1, Gstt2, Gusb, H2ac19, H2aj, H4c14, H4c2, Hadh, Hamp2, Hapln2, Hat1, Hbp1, Hck,
Hcls1, Hdac1, Heca, Heph, Herc6, Herpud1, Hes1, Hif3a, Hilpda, Hipk1, Hipk2, Hk2, Hmbox1, Hmg20b, Hmgb2, Hmgn1, Hnmt, Hnrnpa1, Hnrnpa3, Hnrnpab, Hnrnpd, Hnrnpf, Hnrnph3, Hnrnpm, Homer3,
Hoxa7, Hps5, Hsd17b11, Hsdl2, Hspa1a, Hspa1b, Hspa2, Hspb1, Hspb8, Hspbap1, Hspe1-rs1, Hypk, Icam2, Id1, Id2, Id3, Id4, Idh1, Ier2, Ier3, Ier5, Ifi27l2b, Ifi30, Ifi35, Ifi44,
Ifi44l, Ifih1, Ifitm1, Ifitm2, Ifngr1, Ifrd1, Ift57, Ift74, Igf1r, Igf2r, Igfbp2, Igfbp3, Igfbp5, Igfbp7, Igflr1, Ighg1, Ighm, Igsf1, Ik, Ikbkb, Il13ra1, Il17rb, Il1rl1, Il6, Il6st,
Inhbb, Insr, Iqcg, Iqck, Iqgap1, Iqgap2, Irak1, Irf1, Irf2, Irf7, Irf8, Irf9, Isg15, Isg20, Ist1, Itga6, Itga7, Itgam, Itgb1, Itgb2l, Itgb4, Itgb8, Itpkb, Itprid2, Itsn1,
Itsn2, Jam2, Jmjd6, Jun, Junb, Kank1, Kank2, Kansl1l, Kat2b, Kat6a, Katna1, Kcnj16, Kcnj8, Kcnmb4, Kcnn2, Kctd12, Kdelr2, Kdm3a, Kdm5a, Kdm6a, Klc1, Klf10, Klf2, Klf4, Klf6,
Klf9, Klhl21, Klhl24, Kmt2a, Krcc1, Krr1, Ktn1, Lair1, Lama2, Lamb2, Lamp1, Lamp2, Lap3, Laptm4a, Laptm4b, Laptm5, Larp7-ps, Lat2, Lbr, Lcat, Ldlr, Lef1, Leprot, Lgals1, Lgals3,
Lgals3bp, Lhfpl2, Lhx2, Lifr, Limk2, Lims1, Lmo2, Lmod1, Lpar1, Lpar6, Lpp, Lrig1, Lrp10, Lrp2bp, Lrp4, Lrrc1, Lrrfip1, Lsm14a, Lst1, Ltbp1, Ltbp3, Ltf, Luc7l3, Ly86, Ly96,
Lyn, Lypla1, Maf, Mafb, Maff, Mak, Man1c1, Man2a1, Manf, Maob, Map4, Map4k4, Map4k5, Mapk1ip1l, Mapre1, Marchf3, Marchf6, Marchf8, Mast4, Mat2a, Matn2, Max, Mbp, Mcl1, Mcm5,
Mcm7, Mcur1, Mdfic, Mecom, Med13l, Mfn1, Mfsd1, Mgp, Micall2, Mid1, Mid1ip1, Mknk2, Mlc1, Mlec, Mmut, Mns1, Mob1a, Mok, Mpdz, Ms4a4a, Msh6, Msn, Msx1, Mt3, Mthfd2,
Mtus1, Mx2, Mxi1, Mybpc1, Mycbp, Myl6, Mylk, Mylk3, Myo10, Myo5c, Myo6, Myof, Myot, Myzap, N4bp2l2, Nab1, Nacc2, Nampt, Nasp, Nck1, Ndrg1, Neat1, Nebl, Necap2, Nedd9,
Nek1, Nek11, Nek3, Nek4, Nek7, Nelfe, Nfat5, Nfatc1, Nfe2l2, Nfib, Nfil3, Nfkbia, Niban1, Ninj1, Ninj2, Nipbl, Nktr, Nme7, Nmi, Nmt1, Noc3l, Nol11, Nol12, Nop53, Notch2,
Npas3, Npc1, Npc2, Npl, Nptx2, Nqo2, Nr2c1, Nr2f1, Nr2f2, Nr4a2, Nr4a3, Nsl1, Nt5dc2, Ntrk2, Nudt4, Nup153, Nup98, Nupr1, Nxt2, Oard1, Odc1, Ofd1, Osbpl11, Osbpl1a, P3h2,
P4ha1, P4ha2, Paics, Pak2, Palld, Palmd, Papola, Papolb, Papss2, Pard3, Parp12, Pax6, Paxbp1, Pbxip1, Pcbp2, Pcdh9, Pdcd4, Pdcd6ip, Pde4dip, Pdgfa, Pdia4, Pdk4, Pdlim1, Pdlim2, Pdlim4,
Pdlim5, Pecam1, Pfkfb2, Pfkfb3, Pfkp, Pfn1, Pgls, Phactr2, Phf11c, Phf21a, Phf3, Phgdh, Phlpp1, Piezo1, Pik3r1, Pim1, Pip4k2a, Pir, Pitpnc1, Pkn2, Pla1a, Plaat3, Plac8, Plce1, Plekhf2,
Plin1, Plin2, Plod2, Plp2, Plpp1, Plpp3, Pls3, Plscr1, Plscr4, Pltp, Plxnb2, Pmp2, Pnisr, Pnmt, Pnn, Podxl, Polr1d, Polr2m, Pon2, Pou3f2, Ppat, Ppfia1, Ppfibp1, Ppib, Ppif,
Ppp1r14bl, Ppp1r3d, Ppp2r1b, Ppp4r1, Prcp, Prdx1, Prdx6, Prkd3, Prkx, Prodh, Pros1, Prpf3, Prpf40a, Prr13, Prrc2c, Psenen, Psmb8, Psmb9, Psme2, Psmf1, Psrc1, Ptbp1, Ptges3, Ptma, Ptp4a2,
Ptpn12, Ptprc, Ptprk, Pttg1ip, Pxdc1, Pxdn, Pxmp2, Pxn, Pycard, Rab13, Rab14, Rab27a, Rab29, Rab31, Rab4a, Rab8a, Rabep2, Raf1, Ralbp1, Ralgds, Ramp3, Rap1b, Rapgef3, Rarres2, Rasl12,
Rassf4, Rb1, Rbl2, Rbm12, Rbm15, Rbm22, Rbm28, Rbm6, Rbm7, Rbpj, Rbpms, Rcbtb2, Rdx, Recql, Rela, Rexo2, Rftn1, Rfxank, Rgcc, Rgr, Rgs1, Rgs10, Rgs16, Rgs3, Rhbdf2,
Rhobtb3, Rhoc, Rin2, Rin3, Rnase4, Rnase6, Rnd2, Rnf114, Rnf138rt1, Rnf19a, Rnpep, Ro60, Rpa1, Rpl10-ps3, Rpl12, Rpl13, Rpl18a, Rpl23, Rpl8, Rplp0, Rpn2, Rps15a, Rps27l, Rps6kb1, Rps9,
Rreb1, Rtel1, Rufy1, Rufy3, Rxra, Ryr1, S100a10, S100a11, S100a4, S100a6, S100a8, S100a9, S100b, Safb2, Sall1, Sap30, Sap30bp, Sart3, Sash1, Sat1, Satb2, Sav1, Saxo6, Scaf11, Scin,
Sco2, Scpep1, Scrg1, Sdc4, Sec11a, Sec62, Secisbp2l, Sele, Selenbp1, Selenop, Sema6a, Sephs1, Septin10, Septin11, Septin6, Septin8, Serbp1, Serf2, Serp1, Serpina5, Serpinb9h, Serping1, Setmar, Setx, Sf1,
Sf3b1, Sgk1, Sh3bp4, Sh3tc1, Shc1, Shld2, Sik1, Sla, Slamf8, Slc14a1, Slc16a1, Slc1a3, Slc22a4, Slc25a36, Slc26a2, Slc27a3, Slc27a6, Slc2a5, Slc30a1, Slc38a10, Slc38a2, Slc39a14, Slc3a2, Slc44a1, Slc5a3,
Slc7a11, Slc7a5, Slco2b1, Slco3a1, Slco4a1, Sltm, Smad1, Smad2, Smc1a, Smurf2, Snap23, Sned1, Snrpg, Snx6, Snx7, Sod2, Son, Sord, Sorl1, Sox2, Sox5, Sox9, Sp100, Sp110, Sp3,
Spa17, Spag1, Spag6l, Spag8, Spag9, Sparc, Spats2l, Specc1l, Spen, Spp1, Spry2, Sqor, Srebf1, Srek1, Srgn, Sri, Srpx, Srrm2, Srsf1, Srsf10, Srsf11, Srsf7, Sspn, Ssr1, St13,
St18, St6gal1, Stab1, Stag1, Stag2, Stard7, Stat1, Stat3, Steap3, Stk3, Stom, Ston1, Stx16, Stx7, Sulf1, Susd6, Swap70, Sync, Syncrip, Syne2, Syne3, Synj2, Synm, Syt17, Taf1d,
Tagln, Tagln2, Tap1, Tardbp, Tasor, Tax1bp3, Tbl1x, Tceal9, Tcf12, Tcf4, Tcf7l2, Tfeb, Tfrc, Tgfb1, Tgfbi, Tgfbr2, Tgfbr3, Tgif1, Tgm2, Themis2, Tial1, Tie1, Timp1, Timp3, Tiparp,
Tjp2, Tlr2, Tlr5, Tm4sf1, Tm9sf1, Tmbim1, Tmco1, Tmed10, Tmem123, Tmem144, Tmem176a, Tmem176b, Tmem231, Tmem243, Tmem255a, Tmem258, Tmem47, Tmem50b, Tmem87a, Tmx1, Tnc, Tnfaip3, Tnfaip8, Tnfrsf10b, Tnfrsf11b,
Tnfrsf1a, Tnfrsf1b, Tnip2, Tnpo1, Tns1, Tns3, Tob1, Tob2, Tpm2, Tppp3, Tpr, Tpst1, Tpst2, Tra2a, Traf3ip2, Trak1, Tram1, Triobp, Trip10, Trip6, Trmt13, Trpm3, Tsc22d2, Tsga10, Tspan5,
Tspan6, Tspo, Tst, Ttll7, Tubb6, Tulp3, Txnip, Tymp, Tyrobp, U2surp, Ube2d3, Ube2j1, Ubxn7, Uckl1, Unc119b, Ung, Uri1, Ush1c, Usp1, Usp3, Usp34, Usp47, Uty, Uxt, Vamp3,
Vamp5, Vamp8, Vcam1, Vcan, Vezf1, Vgll4, Vim, Vopp1, Vps13c, Vsig4, Vwf, Washc4, Wbp1l, Wdr1, Wdr19, Wls, Wnk1, Wsb1, Wwox, Wwtr1, Yap1, Ybx1, Ybx3, Yes1, Yif1a,
Ythdc1, Yy1, Zbbx, Zbtb1, Zbtb16, Zbtb20, Zbtb38, Zc3hav1, Zcchc24, Zdhhc11, Zeb1, Zfand5, Zfp36, Zfp36l1, Zfp36l2, Zhx2, Zhx3, Zic1, Zmym2, Zmym6, Zmynd10, Zmynd8, Znhit6

Set: Genes Up-Regulated In HD Grade 3 Markers In Human Caudate Nucleus (HG-U133A) GSE3790
Study: GSE3790
